# MCF7 VELIPARIB 10NM 24H

Organism: Homo sapiens
Source: Enrichr library Sciplex Drug Perturbation Signatures 2025
Set type: genes differentially expressed after treatment with a drug or compound
Resource: https://jaspar.elixir.no/

Up-regulated or higher (500):
AAK1 ABCA3 ABCB9 ABCC1 ABCC3 ABHD18 ABTB2 ACACA ACBD3 ACIN1 ADNP AGPAT3 AKAP13 ALCAM ANAPC10 ANAPC13 ANK3 ANKRD11 ANKRD13D ANKRD26 ANKS1B AP4E1 APBB2 APOLD1 APP
APPBP2 ARF1 ARFGEF3 ARHGAP24 ARID1A ARL15 ASTN2 ASXL2 ATG7 ATOSA ATP13A1 ATP1B1 BAZ1A BAZ1B BAZ2A BCAP31 BCAS3 BCAS4 BMPR2 BPTF BRCA2 BRI3BP BRK1 BTBD7 BUD23
CACNG4 CAMSAP1 CAMTA1 CANT1 CAPZB CBX5 CCAR1 CCDC83 CCNI CD164 CD24 CD81 CDH18 CDK12 CDKAL1 CDYL2 CENPI CEP128 CEP170 CEP350 CFAP161 CHD7 CHD8 CHPF CHST15
CKAP5 CLDN3 CLOCK CLPTM1L CLTC CMYA5 CNKSR3 COG7 COL4A5 COP1 COPB1 COPG2 COX4I1 COX5B CPNE3 CRCP CSNK2A2 CTBP2 CTDSPL2 CUL2 CUL3 CUL5 CYBC1 DCAF10 DCAF6
DCAF7 DCPH1 DDAH1 DDX17 DDX3X DENND4A DENND5A DERL2 DGKZ DHCR7 DHDDS DIAPH2 DIDO1 DIP2B DLGAP3 DMWD DNAJC13 DNAJC22 DOCK1 DOCK8 DOCK9 DTNA DTNB ECI1 EFL1
EIF4G3 EIF5AL1 ELF2 ELF3 ELOF1 ELOVL6 ENAH EPB41L5 EPHA4 ERBIN ERGIC3 ERICH1 ESR1 EVL EXOC4 FAF1 FAM120AOS FAM193A FARP1 FASN FCHSD2 FGD4 FKBP9 FLII FLNA
FNBP1 FNBP1L FOXK2 FOXO3 FTH1 FUT8 FZR1 GAPDH GART GCLC GDE1 GINS1 GLCCI1 GLCE GNA14 GNAS GNB1 GPD2 GPR137C GPRC5A GPSM2 GRB2 GREB1L GRHL1 GRID1
GSN GTPBP4 GULP1 H2AC6 H2AZ2 HDGFL3 HECTD1 HELZ HIP1 HM13 HNRNPM HNRNPUL1 HP1BP3 HS6ST3 HSPB1 IFI27 IFI6 ILRUN INPP4B INTS1 IP6K1 IP6K2 IRAK1 IRS1 ITGAV
ITGB5 ITM2B JPT1 KANK1 KANSL1 KARS1 KAT6B KATNIP KCTD20 KDELR1 KDM1A KDM2A KHDC4 KIAA0513 KIF14 KIF5B KLHDC10 KMT2E KRT18 KRT19 KTN1 LAMP2 LARGE1 LEPROT LLGL2
LMAN1 LMX1B LPGAT1 LRCH1 LRP1B LRPAP1 LRRC59 LURAP1L LY6E LYPD6B MACROD2 MALRD1 MAN1A2 MAP3K3 MARCHF1 MAZ MB21D2 MBOAT7 MCC MDGA2 MDM2 MED12 MED13 MEPCE MGST1
MICU1 MLEC MLLT3 MORC3 MPHOSPH9 MRPL13 MRPS27 MSH2 MSI2 MTDH MTREX MYDGF MYO5A MYO9A NAA50 NALF1 NBEA NBEAL1 NCAM2 NCAPD2 NCK1 NCLN NDUFB7 NDUFV3 NEDD4
NFAT5 NIPA1 NLK NME1 NOA1 NOTCH3 NOXA1 NRAS NRG3 NT5C2 NUP107 NUP210 NVL OCLN OGA ORAI2 OSBPL10 OSBPL1A OXR1 PACS1 PAFAH1B1 PATJ PCNX2 PCSK6 PHACTR2
PHIP PI4KA PIAS3 PIGU PIK3C2A PIK3R1 PIP4K2A PISD PITPNC1 PLIN3 PLXDC2 POLE2 POMT1 PPDPF PPIB PPM1H PPP1CA PPP2R2A PRKAR1A PROC PRR11 PSMD1 PSMD3 PSMD4 PSME4
PTBP2 PTBP3 PTK2 PTPN1 PTPN13 PTPN2 PTPRF PTPRG PTPRK PTTG1IP PUM3 QRICH1 R3HDM1 RABGAP1 RALGAPA1 RAPH1 RBFOX2 RBM33 RCC2 RDX RELL1 RERE RGS6 RNF111 RNF114
RNF115 RNF19A RNFT1 RNPS1 ROBO1 ROCK2 RPL29 RPL3 RPL35 RPL38 RPS15 RPS20 RPS5 RSL24D1 RSU1 RTF2 RTN3 S100A11 SAMD4B SCARB1 SCD SDCCAG8 SDF4 SEC16A SEC24A
SEC24B SEC63 SEMA5A SEPTIN6 SERP1 SF3A1 SFMBT2 SFT2D2 SFXN2 SFXN5 SGCG SGMS1 SIK3 SIL1 SIPA1L1 SIPA1L3 SLC38A2 SLC38A9 SLC44A1 SLC4A7 SLC52A2 SLC7A2 SLC9A2 SMAD3 SMC6
SMG9 SMIM12 SMIM44 SNAP29 SNX14 SORCS1 SORT1 SOS1 SPAG9 SPAST SPATS2 SPINT2 SPOPL SPTBN1 SPTSSB SRPK2 SSR2 ST8SIA4 STAG2 STARD10 STARD13 STK26 STT3B STX12 STX8
SYNGR2 SYTL2 TAF15 TANC2 TAOK1 TAPBP TASOR TASP1 TBC1D17 TBC1D9 TBCE TBL1XR1 TBX2 TCF25 TECPR2 TENT2 TET3 TFF3 THADA TLE5 TLK2 TM9SF3 TMBIM6 TMEM161B TMEM223
TMTC2 TNKS2 TNPO3 TNRC18 TOM1L2 TPD52 TPM3 TRAP1 TRIM24 TRIM33 TRIM56 TRIP4 TRPC4AP TSC22D2 TTBK2 TTC6 UBA52 UBE2H UBE2R2 UBR5 ULK4 USP15 USP32 VCP VIRMA
VPS53 VPS72 VTI1A WAC WDR11 WDR20 WDR33 WIPF1 WWOX WWP2 XIAP XPR1 YWHAB YWHAG YWHAQ ZFP36L1 ZFP64 ZKSCAN1 ZMYM2 ZMYM4 ZNF217 ZNF385B ZNF791 ZSWIM6 ZZEF1

Down-regulated or lower (499):
TIAM1, LOC112694756, IVD, ENSA, NBAS, BAZ2B, PPP1R12A, CSNK1A1, PPM1G, SFI1, SIN3A, COG8, PPM1L, UBAP2L, CTSD, PPP2R5C, SUPT3H, ZNF518A, NT5DC3, COX7A2, UBE3D, RNF213, LSR, RPL4, RPL15,
RBM47, SLC30A5, DNMT1, ZNF292, HSP90B1, ZNFX1, RPL13A, PPM1D, SEC23A, DCAF5, NEBL, FBP1, GPHRA, SLC25A21, PPP2R5E, RPS8, ZBTB4, NCKAP5, ATP5F1C, PRPSAP1, BMP2K, PER2, VEZT, TM2D1, HIPK2,
DDX6, GAPVD1, LGALS3BP, TRIM25, PPP2R3C, CYRIB, FUS, GTF2F2, BRMS1L, LRIF1, PUM1, RAB7A, MAP3K5, SLC6A4, PSMD6, UBE2B, KIF13A, LOC102724023, HELZ2, APOD, TBC1D23, TBCD, MRTFA, FDFT1, ATP5F1A,
PARD6B, EPN2, TXN2, RIMKLB, BLTP3A, RARS1, MKI67, FBXW7, ASCC1, ANKIB1, PARP9, CDK13, BRWD1, SREBF1, PKIB, LRMDA, SPIRE2, DCAF4, SPG21, RPL7, TRPS1, CEMIP2, ALG8, RBM25, SLC24A3,
RPS2, CELSR1, DCDC2, AK7, ERC2, ZNF566, RIGI, MICU2, TBL1X, RERG, PBX3, PHF14, RACK1, NEO1, RANBP2, EGR1, MECP2, CCT3, PLK2, RPL12, RMDN1, TRNT1, PKN2, AARS1, BICDL1,
TPM4, TENM3, EIF2AK2, DAZAP2, ARSG, SEMA3C, HNRNPH3, KYNU, RPL27, SNX4, UBTF, CCNL1, EPPK1, ITPK1, MGAT5, POLR1A, VPS26C, MRI1, LARP4B, ADCY1, NBPF14, CADM1, CNNM2, SETD5, BCAS1,
TMEM131, MIB1, ERBB4, WDR43, ASPM, NFATC2, RPS9, PARP14, SACK1B, MAP4K3, RAB14, OSBPL9, TPT1, TPD52L1, THRB, PSPC1, RAD51B, TACC2, RPS16, JARID2, POLR2A, DNMBP, FGF12, AKAP10, CHD1L,
VPS54, P2RX4, HEATR6, CLIC1, NRIP1, RPS6, NF2, GNGT1, TFDP2, HIVEP3, ASH1L, TPM1, SKIL, PTPRA, NT5DC1, FKTN, RBM6, SLC39A6, DDX42, RMND1, KPNA1, IGFBP5, NR4A1, PPM1B, HOOK2,
XPO1, KDM5B, RPL14, NPAS3, RCC1L, PRKCA, DFFA, ZBTB7A, VCL, PACSIN2, TXNIP, TPI1, PLEC, ZNF148, SRBD1, NUP160, DSPP, ITGB1, TRPM7, C2CD2, PLEKHA5, AP4S1, TMED10, PITPNA, RBBP6,
GALNT15, RAB31, PPL, KLHL28, ELP2, PRICKLE2, TPR, CXXC5, ZNF251, LPCAT1, SBNO1, ZNF367, ATXN3, GAN, HLTF, SLX4IP, SENP6, REEP5, BRIP1, SLC12A2, IQCB1, ATXN1, RUSF1, GATAD2A, GSPT1,
XPO5, GPATCH8, YLPM1, RAB1A, VOPP1, ABCC5, JMJD1C, GFRA1, SCAF8, PTEN, CLDN4, BLM, ARFIP1, MPP7, MIS18BP1, RNF24, MRTFB, KCTD3, ATP2B1, PTRH2, MPDU1, SUGP2, HMGCS1, ATP6V0A1, MCCC1,
SIAH2, FRYL, SERPINA3, EEIG2, RPS14, NEDD9, KIF11, SNX13, MYOF, ATP6V0E1, PEBP1, GOLGB1, HOMER2, SRP54, PNN, ATRX, UBC, GRN, NEMF, NDUFAF6, RHOBTB3, UBA2, EPHA7, SET, FRMD5,
MORF4L2, MTA3, FMN1, AGAP1, LDLRAD3, GCC2, IST1, WRN, RAB28, EIF4G1, SP100, RBM26, COX8A, UBB, CPSF6, SMARCA2, HNRNPR, SCYL2, NCOR1, ACSL3, ITPRID2, RAB22A, MRPS25, CSDE1, PRKD2,
SP3, ADCY9, RECQL, ARMC9, NECAB1, S100A13, CENPF, RPS28, GREB1, MYL6, DNAJB14, PPFIBP1, RNF150, GRHL2, SOX13, MGA, PCLO, TAC4, GATAD2B, RPRD2, SETDB2, DARS1, NUP58, LONRF2, SEC31A,
CAMSAP2, ULK1, FBXO42, GPBP1, TAX1BP1, CDK5RAP2, WAPL, AREG, DMXL2, EML4, SAP30BP, AFF1, NSA2, CDC27, EIF2S3, EIF5B, ATAD2, AP1AR, SLC25A24, FER, RPS18, INTS4, BASP1, CDC50A, MAP3K20,
DNAJB6, RNF138, PPP4R3B, IGF1R, ZNF146, TRIM37, NGLY1, ECE1, EIF3A, SELENBP1, INO80, CHD1, RPL26, MBTPS1, PRKCI, ATRNL1, CDC42BPB, MYO10, CALU, FAF2, TOMM20, H4C3, BRAF, TUT7, IQGAP1,
STXBP3, SULF2, DDB2, CNBP, ABHD3, SLC25A29, CD9, ATP8A2, CTNND2, VDAC2, CROT, ERMP1, DCBLD2, KANSL2, EXD3, STRN3, RAB11FIP3, RPS27, CALCR, SUCLG2, UCK2, PRPF38B, PCM1, DDX27, SKIC3,
SYNE2, PABPC1, TMED8, TGFB2, IGSF1, HIPK1, STAT1, ESYT1, UNK, ADAM15, GTF2IRD1, CDC42SE2, PRKCE, SPATS2L, FAM193B, DSCAM, SECISBP2, SRSF4, H3-3B, CENPX, HIF1A, RAB10, FGF13, MARK4, THSD4,
TJP1, CELSR2, DCAKD, HMCN1, USP24, AMMECR1, BTF3L4, CBR4, MCFD2, LMNA, MPP2, HERC4, KRT8, USP25, CMSS1, CUX1, PPIG, PRKRIP1, CAMKMT, XBP1, RPLP1, RTN4RL1, BCL7C, NBPF19, GOLGA2,
RPS12, M6PR, INTS8, PLD3, COL18A1, PAN3, TMSB4X, CCT7, RPL34, GCN1, PTMS, NADSYN1, EPRS1, ZFYVE16, TUBA1B, DEPTOR, MAP3K14, ETF1, APLP2, PRKCH, LUC7L3, DGCR2, SPATA7, IMMP2L
